CPC006 A549 24H-abt-751-10.0
Homo sapiens, Enrichr library LINCS L1000 Chem Pert

Set type: genes differentially expressed after treatment with a drug or compound
Resource: https://clue.io/

Up-regulated or higher (63):
VIPAS39 ZNF79 COPZ2 ACTB ATG9A SKIC2 ZNF93 CCNO CORO1A ZP2 LAMP5 ZNHIT6 CCDC106 ZYX CREB3L1 CEP104 ZSCAN12 PLXDC1 NSUN5P1 ASCL3 FPGS NTRK2 CACNG5 EIF2B3 ZNHIT1
HOMER2 NR2E3 ZNF839 PEA15 CHD8 ABHD4 CRLF1 CD4 CASP1 TAF1A DTNB EDRF1 CD3G ALDOC ARHGAP26 ASCL2 ZNRF4 PLXNA1 RAD50 CACNG4 HLA-B HNRNPDL ABCB6 ZRSR2 ZNF783
CCHCR1 BMP7 ZNHIT2 KCNQ1 IL21R ZPBP NQO2 ATRAID SMARCD2 PVR AP1M2 DLX5 PKLR

Down-regulated or lower (72):
ACOX1, ACTB, AFP, AKT1, AMD1, APOE, APOOL, ARTN, ASAH1, ASB8, ASGR2, ATF4, ATG5, ATP2A3, B3GALT1, BCL6, BIRC2, BLK, C6orf120, CACNA1I, CALY, CBLL1, CCDC144A, CCL5, CCL8,
CDK16, CDKN2D, CES3, CLOCK, CLTC, COA1, COPS7B, COX7A2, DECR1, DHX9, DLAT, DMPK, DUSP3, DYNC1LI2, EHMT1, ERBB2, ERG, ERGIC3, G6PC2, GABRG2, GATA3, GLRX, GMNN, GNA11, GPLD1,
GRM1, GTF2H3, HNF4A, IGHA1, IQGAP1, KIAA0485, LSR, MYL9, NFIB, NIBAN1, PEX1, PGGHG, PLS1, PRKCI, PSORS1C2, TDRD3, TM9SF3, TMCO1, TWF2, USP14, WASF3, ZNF586
